Organism: Homo sapiens
Source: Enrichr library LINCS L1000 Chem Pert
Set type: genes differentially expressed after treatment with a drug or compound
Resource: https://clue.io/

Up-regulated or higher (24):
- ALDOB (aldolase, fructose-bisphosphate B)
- AMT (aminomethyltransferase)
- AMZ2 (archaelysin family metallopeptidase 2)
- BNC2 (basonuclin zinc finger protein 2)
- CASKIN2 (CASK interacting protein 2)
- CASP10 (caspase 10)
- CCKAR (cholecystokinin A receptor)
- CD24 (CD24 molecule)
- CD81 (CD81 molecule)
- CDC14A (cell division cycle 14A)
- CLN3 (CLN3 lysosomal/endosomal transmembrane protein, battenin)
- COPZ2 (coat protein complex I subunit zeta 2)
- CR2 (complement C3d receptor 2)
- CRB1 (crumbs cell polarity complex component 1)
- DICER1 (dicer 1, ribonuclease III)
- DNAJC6 (DnaJ heat shock protein family (Hsp40) member C6)
- EP300 (EP300 lysine acetyltransferase)
- IFNA2 (interferon alpha 2)
- NOL3 (nucleolar protein 3)
- PPP2R5D (protein phosphatase 2 regulatory subunit B'delta)
- PTK2B (protein tyrosine kinase 2 beta)
- RASGRF1 (Ras protein specific guanine nucleotide releasing factor 1)
- RETREG2 (reticulophagy regulator family member 2)
- SYNGR3 (synaptogyrin 3)

Down-regulated or lower (2):
MTCL1, ADAMTS7

Gene list: CPC006 MCF7 6H-16beta-bromoandrosterone-11.1
